Gene list: CPC006 HT29 24H-pp-110-22.2
Species: Homo sapiens
Database: Enrichr library LINCS L1000 Chem Pert
Set type: genes differentially expressed after treatment with a drug or compound
Resource: https://clue.io/

Up-regulated or higher (145):
- FERMT2 (FERM domain containing kindlin 2)
- EPOR (erythropoietin receptor)
- EHD4 (EH domain containing 4)
- HIP1R (huntingtin interacting protein 1 related)
- CALCRL (calcitonin receptor like receptor)
- GET3 (guided entry of tail-anchored proteins factor 3, ATPase)
- RASGRP2 (RAS guanyl releasing protein 2)
- EIF5B (eukaryotic translation initiation factor 5B)
- THOC2 (THO complex subunit 2)
- TRIM13 (tripartite motif containing 13)
- GTF2H3 (general transcription factor IIH subunit 3)
- KCNN4 (potassium calcium-activated channel subfamily N member 4)
- ACO2 (aconitase 2)
- TBC1D30 (TBC1 domain family member 30)
- TCTA (T cell leukemia translocation altered)
- ALDOA (aldolase, fructose-bisphosphate A)
- CSNK1A1 (casein kinase 1 alpha 1)
- CYP1A2 (cytochrome P450 family 1 subfamily A member 2)
- TCP11L1 (t-complex 11 like 1)
- HSPA1L (heat shock protein family A (Hsp70) member 1 like)
- CLEC4A (C-type lectin domain family 4 member A)
- FAM182B (family with sequence similarity 182 member B)
- CRH (corticotropin releasing hormone)
- INPP5D (inositol polyphosphate-5-phosphatase D)
- ASPH (aspartate beta-hydroxylase)
- DST (dystonin)
- MARK1 (microtubule affinity regulating kinase 1)
- FGF21 (fibroblast growth factor 21)
- EXD3 (exonuclease 3'-5' domain containing 3)
- BAIAP3 (BAI1 associated protein 3)
- DMRT1 (doublesex and mab-3 related transcription factor 1)
- EBP (EBP cholestenol delta-isomerase)
- WBP1L (WW domain binding protein 1 like)
- GFI1 (growth factor independent 1 transcriptional repressor)
- ALDH9A1 (aldehyde dehydrogenase 9 family member A1)
- DCAF11 (DDB1 and CUL4 associated factor 11)
- KDR (kinase insert domain receptor)
- HUS1 (HUS1 checkpoint clamp component)
- CDC5L (cell division cycle 5 like)
- KDM4C (lysine demethylase 4C)
- ALDH1L1 (aldehyde dehydrogenase 1 family member L1)
- FUBP1 (far upstream element binding protein 1)
- MAPKBP1 (mitogen-activated protein kinase binding protein 1)
- NEU2 (neuraminidase 2)
- HCCS (holocytochrome c synthase)
- DUSP22 (dual specificity phosphatase 22)
- HLA-DMB (major histocompatibility complex, class II, DM beta)
- ATF2 (activating transcription factor 2)
- FASTKD2 (FASTK mitochondrial RNA regulator 2)
- WSB1 (WD repeat and SOCS box containing 1)
- UBR5 (ubiquitin protein ligase E3 component n-recognin 5)
- CYP2E1 (cytochrome P450 family 2 subfamily E member 1)
- CDC45 (cell division cycle 45)
- ATAD2 (ATPase family AAA domain containing 2)
- SASH3 (SAM and SH3 domain containing 3)
- CD4 (CD4 molecule)
- OR1D2 (olfactory receptor family 1 subfamily D member 2)
- DTX2 (deltex E3 ubiquitin ligase 2)
- GNL3L (G protein nucleolar 3 like)
- DHRS3 (dehydrogenase/reductase 3)
- LINC03124 (long independently transcribed non-coding RNA 3124)
- BEX4 (brain expressed X-linked 4)
- LRCH1 (leucine rich repeats and calponin homology domain containing 1)
- MYDGF (myeloid derived growth factor)
- GRIN1 (glutamate ionotropic receptor NMDA type subunit 1)
- CCHCR1 (coiled-coil alpha-helical rod protein 1)
- EI24 (EI24 autophagy associated transmembrane protein)
- CDC14A (cell division cycle 14A)
- PROM1 (prominin 1)
- AKAP13 (A-kinase anchoring protein 13)
- BIN3 (bridging integrator 3)
- ATF7IP (activating transcription factor 7 interacting protein)
- LMX1B (LIM homeobox transcription factor 1 beta)
- DSTNP2 (DSTN pseudogene 2)
- ACTG1 (actin gamma 1)
- IFNGR1 (interferon gamma receptor 1)
- CASP6 (caspase 6)
- EYA2 (EYA transcriptional coactivator and phosphatase 2)
- ADCY3 (adenylate cyclase 3)
- FZD9 (frizzled class receptor 9)
- ADA (adenosine deaminase)
- EDAR (ectodysplasin A receptor)
- CAV2 (caveolin 2)
- ZNF132 (zinc finger protein 132)
- DUSP7 (dual specificity phosphatase 7)
- PARD3 (par-3 family cell polarity regulator)
- TCF12 (transcription factor 12)
- IDUA (alpha-L-iduronidase)
- DNAH6 (dynein axonemal heavy chain 6)
- RNF19A (ring finger protein 19A, RBR E3 ubiquitin protein ligase)
- NRG1 (neuregulin 1)
- QKI (QKI, KH domain containing RNA binding)
- DECR2 (2,4-dienoyl-CoA reductase 2)
- H1-10 (H1.10 linker histone)
- H2BC8 (H2B clustered histone 8)
- GNAO1 (G protein subunit alpha o1)
- UBL4A (ubiquitin like 4A)
- LMO4 (LIM domain only 4)
- ETV2 (ETS variant transcription factor 2)
- AGER (advanced glycosylation end-product specific receptor)
- KLHL11 (kelch like family member 11)
- EFCAB11 (EF-hand calcium binding domain 11)
- ADSL (adenylosuccinate lyase)
- CALD1 (caldesmon 1)
- GPHN (gephyrin)
- PTPRC (protein tyrosine phosphatase receptor type C)
- DDB2 (damage specific DNA binding protein 2)
- HIGD1B (HIG1 hypoxia inducible domain family member 1B)
- ACTL7A (actin like 7A)
- COMMD4 (COMM domain containing 4)
- BMAL1 (basic helix-loop-helix ARNT like 1)
- CBLL1 (Cbl proto-oncogene like 1)
- ADIPOR2 (adiponectin receptor 2)
- IFT81 (intraflagellar transport 81)
- STK10 (serine/threonine kinase 10)
- WIPI1 (WD repeat domain, phosphoinositide interacting 1)
- CAPN10 (calpain 10)
- ICAM2 (intercellular adhesion molecule 2)
- SPAG7 (sperm associated antigen 7)
- NR2F6 (nuclear receptor subfamily 2 group F member 6)
- EPAS1 (endothelial PAS domain protein 1)
- BRD3OS (BRD3 opposite strand)
- PROS1 (protein S)
- HIGD2A (HIG1 hypoxia inducible domain family member 2A)
- CAPN9 (calpain 9)
- ISYNA1 (inositol-3-phosphate synthase 1)
- H3C3 (H3 clustered histone 3)
- TADA3 (transcriptional adaptor 3)
- PPP2R5D (protein phosphatase 2 regulatory subunit B'delta)
- ARG1 (arginase 1)
- CLEC1B (C-type lectin domain family 1 member B)
- ASPM (assembly factor for spindle microtubules)
- NR4A3 (nuclear receptor subfamily 4 group A member 3)
- KCND2 (potassium voltage-gated channel subfamily D member 2)
- RTN3 (reticulon 3)
- LRFN4 (leucine rich repeat and fibronectin type III domain containing 4)
- ALDH4A1 (aldehyde dehydrogenase 4 family member A1)
- NHLRC2 (NHL repeat containing 2)
- KAZALD1 (Kazal type serine peptidase inhibitor domain 1)
- CCNA2 (cyclin A2)
- NVL (nuclear VCP like)
- NOL3 (nucleolar protein 3)
- PKP3 (plakophilin 3)
- TAX1BP1 (Tax1 binding protein 1)
- PTPRO (protein tyrosine phosphatase receptor type O)

Down-regulated or lower (320):
AAK1, ACOT13, ACSBG1, ACTA1, ACTB, ACTR5, ADAM5, ADCY1, ADGRE3, ADRB2, AGFG2, AKAP8L, ALAD, ALDOB, ALOX12, ALOX12B, ALOX15B, ALOX5, AMBRA1, AMD1, AMH, AMT, AMZ2, ANK3, ANKHD1,
ANKLE2, ANKRD1, ANKRD27, ANKRD36BP2, ANXA3, ANXA5, AP1M2, AP4S1, APAF1, APBB2, APP, APPBP2, AQP1, ARAP3, ARF1, ARFGEF2, ARHGAP25, ARHGAP26, ARHGAP29, ARHGDIB, ARHGEF10, ARHGEF40, ARID5A, ARIH2, ARL1,
ARMC8, ARSB, ASB1, ASGR1, ASIC2, ASNS, ASTN1, ASXL1, ATG4B, ATP2A3, ATP2B1, ATP2C1, ATP5F1C, ATP5MJ, ATP6V0A1, ATP6V1D, ATP8B4, AURKA, B4GALT4, BACH1, BAD, BCL2L10, BCL6, BMP1, BMP5,
BMPR2, BOP1, BTD, BTN3A1, BUB1B, BZW1, C7, C8orf44, CA12, CABIN1, CACNB1, CADM4, CARMIL1, CCL19, CCL5, CCNF, CCPG1, CD2, CD47, CD6, CD84, CD86, CDC123, CDC14A, CDC16,
CDC40, CDC42EP3, CDC73, CDH18, CDK17, CDKL5, CEACAM21, CENPA, CENPM, CES3, CETP, CFLAR, CHD9, CHI3L1, CHKA, CHMP6, CHRNA4, CIAO3, CILP, CLDN9, CLIC3, CLPTM1, CNIH1, CNOT4, CNTRL,
COA1, COBLL1, COL4A6, COL5A1, COX5B, CPNE6, CR2, CREBZF, CROCC, CRYAB, CSNK1A1, CSRP2, CTTN, CYP2C9, CYP2D6, DAXX, DBN1, DCAKD, DDOST, DDR1, DEGS1, DEPDC5, DHX34, DLX4, DNAJC1,
DNAJC9, DOT1L, DPP6, DSCC1, DTNA, DTNB, DUSP3, E2F3, ECHDC1, EDDM3B, EED, EFHC1, EGFL6, EGFR, EGR1, EHMT1, EIF4EBP1, EIF4G1, ELF5, ELMO1, ELOVL5, EPHA4, EPO, EPS8L2, ESRRA,
ETV4, EXOSC4, FADS3, FAM149B1, FAM215A, FASLG, FBXO9, FERMT2, FGF18, FGFR2, FIRRM, FKBP11, FKBP15, FKBP6, FLJ11292, FLNB, FOLH1, FOXO1, FPGT, FRAT1, FRAT2, FUBP1, FUT2, FXYD3, GABPB1,
GABRA4, GABRA5, GABRG2, GAD1, GART, GAS7, GATA3, GBP1, GDF2, GFI1B, GFRA2, GGTLC2, GIP, GK, GMIP, GMPR2, GNA11, GNAS, GNB3, GNPDA1, GOLGA7, GORASP2, GPATCH3, GPER1, GPLD1,
GPR25, GPX7, GRAMD1B, GRIA3, GRK3, GRN, GTF2A1, GTPBP4, GUCA2B, GUCY1A2, H2AC4, H2AC6, H2AC8, H2BC5, H2BC9, H3C11, HAL, HAMP, HDAC6, HLA-B, HMGCS1, HNRNPC, HOXC4, HROB, HTATSF1,
IFNA2, IKBKE, IL1B, INPP1, INTS15, ITGB5, JMJD6, KHDC4, KIF14, LAGE3, LDAH, LINC00652, LPGAT1, LSR, MRM2, MRPL19, MSH6, MYL9, NCK2, NENF, NGRN, NIPSNAP1, NOS3, NPC1, NR1H2,
NUP133, OR2W1, OXCT1, PAFAH1B3, PIP4K2B, PLOD3, PPP1R13B, PRKACA, PRKCD, PSME2, PTK2, PTPRC, QTMAN, RALA, RBM15B, RBM6, RFX5, RPN1, RRP8, SACK1E, SH3BP5, SINHCAF, SLC2A6, SLC37A4, SMC4,
SMNDC1, SOX11, STAT5B, TENT4A, TENT5A, TFDP1, TGFBR2, THAP11, TIMM17B, TNIP1, TOR1A, TRAM2, TXNL4B, UBE3B, URI1, WASF3, YWHAE, ZC2HC1C, ZMYM2, ZNF862
